# GPR111 knockdown 96h HA1E

Organism: Homo sapiens
Source: Enrichr library L1000 Kinase and GPCR Perturbations
Set type: genes differentially expressed after knockdown, knockout, mutation or overexpression of the named gene
Resource: https://clue.io/

Up-regulated or higher (300):
ADPRH, ADRB1, ADTRP, AFG2B, AGRP, AMFR, ANAPC10, ANKRD17, ANKRD40CL, ANP32CP, AOC4P, AP3S2, ARHGEF38, ARIH1, ARMH3, ARSD, ASB8, ATG3, ATP13A1, ATXN3, BBS7, BCAS1, BIN3-IT1, BLZF1, BMAL1,
BTBD7, C2orf42, C3orf36, CADPS, CALY, CASP4, CBARP, CCDC81, CCL27, CCN5, CCND3, CCNF, CDKAL1, CDS2, CDX1, CENPA, CENPQ, CEP72, CFAP46, CHCHD2, CHMP2B, CHMP6, CLEC4A, CLOCK, CNTN2,
COPS2, CSH2, CSHL1, CSTF2T, CT62, CTAGE1, CTNNA3, DEF8, DKK2, DMC1, DNAJB4, DR1, DTX4, DUS1L, DUSP8, DYRK1A, EEIG1, EGFR, ELAC2, ELOC, ELOVL2, EPB41L1, EPB41L4A, ERO1A, ETF1,
ETFDH, ETNK2, ETV2, EXOC1, EZH2, FAH, FAM149B1, FAM224A, FAM50A, FAM50B, FAS, FBXO22, FLJ13224, FN1, FN3KRP, FOXD3, FSCN2, GAA, GABPB1, GAL, GAS8-AS1, GATB, GFPT1, GNG12, GNRHR,
GOSR1, GPBP1L1, GPR39, GPR63, GPR75, GSTT2, GUCY1B2, H4C7, HARS1, HCG9, HMCES, HNRNPUL1, HOOK2, HOXA4, HOXA7, HOXB7, HOXB8, HPD, HPSE2, HTR1B, ICAM3, IFNA7, IFT20, IL37, IL5RA,
IL9R, INPP1, IRGQ, JRK, KCNK7, KIF11, KIF16B, KLF7, KLHL21, KRT35, KRTAP4-7, LAMC2, LARP4, LGALS14, LINC00472, LINC01587, LLPH, LOC100507164, LOC257152, LPCAT3, MAGEB4, MAP1LC3B, MAP3K13, MAP3K2, MAPK13,
MBP, METTL1, MGAT5, MIP, MLH3, MLLT1, MOB1A, MPL, MREG, MRPL41, MSH6, MTUS1, MUSK, MVB12B, NAPG, NDC1, NDUFAF1, NDUFB2, NEUROG1, NKX2-5, NME3, NOP14-AS1, NR1D2, NR3C1, OR10H1,
OVOL2, PANK3, PAPOLG, PCDHGA11, PDGFA, PDZD7, PHF8, PIK3R4, PIP4K2B, PMCHL1, POLR2I, POU2F3, PPARD, PPFIBP2, PPM1A, PPP4R4, PRCC, PRDM11, PRKCD, PRKRA, PRO2012, PRO2964, PROS1, PRRX2, PSG9,
PTGES, PTPN2, PTPN21, PUS7L, RAB14, RAB33B, RAB3GAP1, RAD21L1, RALB, RAPGEF2, RBBP4, RBFA, RBL1, RBMXL2, RDX, RINT1, RNASE1, RNF17, RNF19A, RPE, RPGRIP1L, RPP38, RPS6KA5, RUNX1, SAR1B,
SCAPER, SCN10A, SCRT1, SEC14L5, SERINC1, SERINC3, SET, SLC35F5, SLC68A1, SMARCAL1, SMARCE1, SMC5, SOX21, SP2, SPIDR, SPRY2, SQOR, SRP14, ST7, STOML1, SUCO, TAAR3P, TACR1, TAS2R10, TBC1D2,
TCP1, TERF2IP, TES, TGIF1, THNSL1, TLN2, TMA16, TMEM143, TMEM8B, TMF1, TMUB2, TNNI3K, TOE1, TONSL, TPD52L1, TREH, TRIP11, TRMT11, TRPC7, TSR3, TSSC4, TTI2, TTTY2, TUBG1, TULP2,
TYMS, UGT2B17, UNC13B, UPK3A, USP7, UTP6, WDR1, WDR5B, XYLB, YTHDC1, YWHAB, YY1, ZBED8, ZDHHC13, ZMAT3, ZNF225, ZNF234, ZNF292, ZNF343, ZNF362, ZNF440, ZNF460, ZNF614, ZNF79, ZSCAN9

Down-regulated or lower (300):
A4GALT, ABCB9, ACADVL, ACOXL, ACRV1, ADAMTSL2, ADCYAP1R1, ADPGK, AMELY, ANAPC13, AOC3, AP1B1, AP2B1, APBB1IP, APOL5, ARMCX4, ATP2C1, ATP6V0A2, ATXN3L, AVPR2, B4GALT7, BCL2L13, BCLAF1, BNIP1, BORCS8,
BPESC1, BRD1, BTG4, C1orf21, C22orf31, CACNA1B, CADM3, CAPN11, CASP9, CATR1, CCL16, CCNI, CD247, CD300C, CDC27, CDK5R1, CDKL1, CENPT, CFAP68, CFAP70, CHRD, CHRNA6, CHRND, CLCA3P, CLDN17,
CMKLR1, CNGB3, CNR2, COL5A2, COTL1, CRHBP, CROCC, CRTAM, CRYGA, CTAG2, CYP2A13, CYP2C8, CYP2F1, CYP7A1, DIAPH2-AS1, DNAJC28, DNASE2, DNM2, DNMBP, DOHH, DRICH1, DSTNP2, EFNB1, EGLN1, ELF5,
EPHA5, EPN1, ERC2-IT1, EXD3, F12, FAAP100, FAM66D, FBXO9, FCAR, FGF14, FGF23, FLOT1, FOXP3, FSTL4, FXR2, FXYD3, GJA1, GLG1, GLT8D1, GLYAT, GNG13, GOLGA3, GP1BB, GPR32, GPRIN2,
GRAP2, GRM2, GYS1, HCN2, HDDC2, ICOSLG, IFNA10, IFNA17, IFNA2, IFNA21, IFNA4, IFNA8, IGHG1, IL33, IL5, IMPG1, ITGAE, JAK3, KCNA3, KCND3, KCNH6, KCNK10, KHSRP, KIAA0408, KIAA0509,
KIAA1654, KIF1C, KIF25-AS1, KLHL18, KLRD1, KRT32, LAMA1, LATS1, LCOR, LENEP, LEP, LOC100131298, LOC100131532, LOC100507009, LOC155060, LOC220077, LOC79999, LPAL2, LRFN3, LRP6, LTB4R2, MAN1A2, MAP3K12, MAPRE3, MASP1,
MBNL1, MBNL3, MBOAT7, MED25, MEIS2, MGC13053, MIEF1, MISP, MRPL2, MTSS2, MYL4, MYOG, NAG18, NALF1, NCKAP1, NCOR2, NDST3, NEURL1, NFIL3, NGB, NOP2, NOS1, NRIP2, NRP1, NTRK3,
OCLM, OR10H2, OR12D2, OR12D3, OR2B2, OR2F2, OR2J2, OR52A1, OR5I1, OR7A17, OR7C2, OR7E24, OSBPL7, OTULINL, P2RX3, PABPN1, PAPOLB, PAX4, PCDH11Y, PCDHA9, PCDHB17P, PDE12, PDE4A, PDPR, PDZRN3,
PEX5L, PIM2, PIN1, PLAA, PLEKHA8P1, PNN, POLG, POLR3F, POM121L2, POU6F1, PPIB, PPWD1, PRAMEF10, PRAMEF12, PRODH2, PRR3, PRR34, PRRC2A, PRY, PSMB10, PTGDR, RAB32, RARS2, RBM4, RECQL5,
RFPL1, RGS11, RIPK2, RNF126P1, RPL10, RPS14P3, RPS6KA6, RRN3P1, RRP15, RUSC2, RXRB, S1PR2, SEC23IP, SEC62, SEPTIN6, SFRP5, SGK1, SLC14A2, SLC15A1, SLC16A8, SLC25A30, SLC4A10, SMO, SMOX, SOX1,
SPACA1, SSR2, ST20, STX2, SULT1E1, SUV39H2, SYNCRIP, TAPBP, TAS2R7, TCF3, TCL6, TCP10L3, TCTN3, TEX13B, TFB1M, THOP1, TIAM2, TIMP1, TMEM238L, TMEM53, TMEM59L, TMSB15A, TNFRSF4, TNFSF11, TNP2,
TNR, TOP3A, TRAFD1, TRAPPC13, TRAV8-3, TRD, TRIM46, TSHB, TSPAN32, TUFM, TUSC2, UQCR10, VAC14, VIPR2, VPS41, WDR77, WSCD2, XRCC6, YY2, ZIC3, ZKSCAN8, ZNF355P, ZNF780B, ZSCAN2, ZSWIM8
